# Canagliflozin_A-172

Organism: Homo sapiens
Source: Harmonizome dataset Tahoe Therapeutics Tahoe 100M Perturbation Atlas
Set type: drug perturbation
Association: gene-drug perturbation associations by differential expression of gene following drug perturbation
Measurement: gene expression by RNA-seq

Canagliflozin perturbation in A-172 cell line (Tahoe Therapeutics)

Increased expression (100):
FBN1 DCBLD2 MT2A SOD2 UBC FNDC3B TNIP1 LOXL2 ATP13A3 AKT3 ANKRD10 KDM3A GPC6 THBS2 WAC SBF2 APP NAMPT DPYSL3 ITGB1 OGA DENND5A COL1A2 EIF1 RNF145
COL5A2 GLS2 NFAT5 MARCHF6 SLC25A37 SCD PSD3 KCNMA1 MAP3K2 YWHAE SPTBN1 SERPINE2 NHS NAP1L1 SSBP2 EGLN1 XPO1 ARRDC3 MYH9 B4GALT5 KLF7 ADAM17 MLLT10 WDFY1 ENAH
ADM CYLD TNFRSF10B WTAP DSCAM P4HA1 COL3A1 UBR5 HNRNPU SETD5 TOP2A MXI1 GOLGA4 SLC22A23 HNRNPH1 ANKRD33B HNRNPA2B1 USP9X IGF2R LUC7L3 ZFAND3 PLAT TBL1XR1 TGFBR1 SP3
HNRNPA1 ABI1 UBE2O DTNA TPR PIAS1 VAPA MB21D2 TENT4A SKIC3 WSB1 KMT2C MBNL2 ERO1A KMT2E ZFC3H1 PTPRJ PCGF5 USP3 RICTOR ABCA1 TMSB10 HELZ NDRG1 B2M

Decreased expression (100):
VIM, AKAP12, IGFBP3, ADAMTS6, PODXL, MAP1B, CDH13, EGFR, POTEF, SLC39A11, KCNQ5, TPM4, NAV1, FN1, HSP90B1, SUCNR1, LOX, COL5A1, CCND1, P4HB, ABI3BP, S100A10, CACNA2D3, PTPN14, ITGA3,
S100A6, HSP90AB1, MYADM, SORBS2, RPS6KA2, ABL2, DGKG, LRRFIP1, SPARC, PBX3, EFNA5, CSTB, FLT1, PDIA3, LOC112694756, ARPC2, SAMD9, ASCC3, ANXA2, LRRC17, LIMS1, MAPKAP1, ASPH, CYTH3, TAGLN2,
PFN1, IL7R, CANX, TIMP2, AHNAK, HSPA5, PRKAG2, GAPDH, PLXNA2, SPDL1, DCLK2, HDAC9, HS3ST3A1, PKM, DOCK5, IL1RAPL1, GOLGB1, PSMD14, MTHFD1L, PRKCE, MARCKS, ZFP36L1, TFPI, TUBB4B, SERPINE1,
DIRAS3, CDC42EP3, CD44, ACTR2, HLCS, KRT81, CDK6, ARPC5, SP100, TPM3, IFI16, PTPN12, MARCHF4, CALR, ISG15, E2F7, EIF4G1, ANKIB1, PCDH7, KIAA1549L, DKK3, VDAC1, MACF1, DDX60, EHBP1
